# NDUFB9

Organism: Homo sapiens
Source: CM4AI KOLF21J CRISPRi Gene Perturbation Atlas, Harmonizome

Up-regulated genes (258):
ADAM18, ADAP2, ADIG, AGBL4, AKR1C2, ANKRD1, ANXA1, APMAP, APOBEC4, APOH, ARRDC1, ASCL5, ASTL, BAG4, BMPR1A, BRI3, BSDC1, BTC, C18orf32, C19orf33, C19orf67, C1QTNF12, C6orf141, C8orf89, CAPZA2,
CCDC170, CCDC88A, CCR4, CD164, CDHR5, CDK19, CDR2L, CEACAM8, CERS1, CFB, CFHR4, CLEC18C, CLEC5A, COG5, COL17A1, COX7A2L, CPA2, CPNE1, CRB1, CRX, CRYBB2, CSRP3, CTLA4, CTU1, CTU2,
CWC27, CX3CL1, CYP2A6, CYTH4, DCTN2, DDX47, DHX9, DIPK2A, DLL4, DMTN, DNAJB11, DYNC2I1, DYNLRB2, EEF1A1, ELAVL1, ESYT2, ETHE1, FABP1, FAM193A, FAM204A, FAM9B, FTH1, FTL, GAL, GATA5,
GC, GCAT, GNG8, GPAT2, GPR108, GPR142, GPR26, GPT, GSPT1, GUCY2F, H1-0, HADH, HBE1, HNF1A, HNRNPA1L3, HTR1B, IL17REL, IL31RA, IL36G, INHBC, IQCF3, ITGAD, ITGB3BP, ITIH2, ITK,
ITPR3, KCNH8, KCNK4, KIF21A, LHB, LINS1, LMO1, LMX1A, LOC122539214, LRRD1, LTK, LYSET, MAGEA6, MAP3K20, MAP3K7CL, MCRIP2, MEOX1, MIA, MICOS10, MILR1, MRC1, MRPL57, MS4A1, MT2A, MTNR1B,
MUC13, MUC20, MUC6, MYH13, MYL4, N4BP2L2, NCAPG2, NHS, NLRP3, NOM1, NPC1L1, NPY5R, NRL, NSUN2, OR12D2, OR13A1, OR13C3, OR51I2, OR56B2, OXER1, PAX2, PDE6C, PLAAT3, PLGLB2, PPP2R2B,
PRR18, PRRC2B, PRSS8, PTGES2, PVALEF, RAB9A, RANGRF, RASA3, RBM3, RHCG, RIC1, RIOK1, RNASE13, RNASE9, ROPN1, RPL12, RPL14, RPL18, RPL22, RPL26, RPL27A, RPL31, RPL34, RPL35A, RPL37A,
RPL39, RPL41, RPL7A, RPLP1, RPLP2, RPS10, RPS11, RPS12, RPS14, RPS15A, RPS16, RPS18, RPS24, RPS28, RPS3, RPS5, RPS8, SAA1, SAP18, SCARB1, SELENOT, SERBP1, SERF2, SERPINB13, SFTA2,
SH2D1B, SH3TC1, SLC25A10, SLC25A5, SLC25A6, SLC26A1, SLC38A11, SLC38A3, SLC40A1, SMAD6, SMAD9, SNX2, SNX4, SP5, SPDYE2B, SPDYE8, SPRY4, SRRM1, STARD3NL, STRN4, SULT1B1, SYT4, TAGLN, TBATA, TEKT2,
THUMPD3, TM4SF19, TMCC1, TMEM232, TMPRSS11F, TMPRSS13, TMPRSS4, TOMM5, TOMM6, TOMM7, TPT1, TRARG1, TRIM74, TSHB, TSPAN1, TSR1, TTC39C, UBL5, UGT2B4, UQCRH, USH1G, USP45, VCX, VWA2, WASF2,
WBP1L, ZIC4, ZNF763, ZNF804A, ZNF835, ZNF865, ZNHIT6, ZYG11B
